# LJP006 A375 24H-celastrol-1.11

Organism: Homo sapiens
Source: Enrichr library LINCS L1000 Chem Pert
Set type: genes differentially expressed after treatment with a drug or compound
Resource: https://clue.io/

Up-regulated or higher (128):
GSE1, ISG15, CXCL3, IFI44L, IFI6, KLF4, HILPDA, HERPUD1, ATF3, PDGFA, CDKN2AIP, MFAP5, RHOBTB3, DACH1, JUN, CCN1, YTHDC1, HSPA1A, ATF4, TWIST1, ARID4B, ID2, FOS, SRSF7, GADD45B,
KCTD5, HSPH1, HSPB8, IER2, TRA2B, PLPP3, SNAPC1, BIRC3, GCH1, RGS16, FRS2, DNAJB4, ARIH1, CTH, CDR2, H2AC8, CCNL1, SNX11, LOC100499177, GATA2, GADD45A, MAFF, IFIT1, OSR2, NFIL3,
CITED2, IFI27, RHOB, SLC30A1, IFIT2, HES1, KLF10, DUSP2, MX1, BRD2, EMX2, SERPINB2, ASS1, DUSP1, ELF4, RSRC2, ZBTB10, IER5, MMP1, CHORDC1, HEXIM1, GAL, OASL, PPP1R15A, LPL,
HMOX1, S100P, ZNF274, BAG3, RYBP, TENT5A, NR4A2, HMGCS1, LARP6, ZNF473, EGR1, TUFT1, FOSB, H2BC5, RLF, KLHL21, IFI44, HSPA6, IL6, GABPB1, ETS1, GJA1, DUSP5, CEBPG, MYC,
PPP3R1, JUND, IFIT3, PLAGL1, DNAJB1, IFRD1, EGR3, ZFAND5, DDIT3, RGS2, PMAIP1, HERC5, GEM, SERPINH1, PLK2, RSAD2, JUNB, GCNT1, ZFP36, RND3, NR4A1, HERC6, LTF, ADM, CYLD,
AKAP8L, RIOK3, H2BC8

Down-regulated or lower (74):
WASHC3 NRP1 TNS3 SLC26A2 IGFBP7 MPZL2 RNF128 LTA4H CD52 ARL6IP5 LIPA HLA-DPA1 ST3GAL5 COA3 NES GSN ATP5ME POLR2L SERPINE2 HLA-DPB1 DYNLT3 HOPX GSTP1 ETFB CD59
ATP6V0E2 ECI2 HLA-DRA WWTR1 TUBA1A S100A4 ATRAID KRT18 AKR1C3 CD74 ATP5IF1 RPA3 GSTA4 SUCLG2 ERBB3 LGALS3BP GTF2H5 PFKL MAGED1 TARBP1 CAV2 ITGA3 ALDH7A1 PSME1 DPYSL2
LAPTM4B MGP SKAP2 SPARC MAGEA6 NIPSNAP1 NRIP1 EPHA3 SERPINB6 SLC37A4 ALDH3A2 B3GNT1 FLNB PIP4K2B SNX10 TM4SF1 SRPX ANXA4 MAGEA12 NDUFB1 MAGEA3 DPYD FAM3C PGM1
